# CA-48-CT20_0.01uM

Organism: Homo sapiens
Source: Harmonizome dataset NIBR DRUG-seq U2OS MoA Box Gene Expression Profiles
Set type: drug perturbation
Association: gene-drug perturbation associations by differential expression of gene following drug perturbation
Measurement: gene expression by RNA-seq

Dose=0.01uM (Novartis)

Increased expression (3):
PPDPF TNNT1 CDC20

Decreased expression (22):
LSM5, MKI67, COX17, PAGE2, HP1BP3, POLR1B, ALKBH5, CACNA1A, GLRX3, LRRC47, PARD6G, MED28, HDAC3, GPT2, EIF4B, COX20, NDUFAB1, SUB1, MDP1, ADI1, PRPSAP1, NMT2
